Gene list: Data Following Trim8 Mcf-7 GSE157109 1
Species: Homo sapiens
Database: Enrichr library RNAseq Automatic GEO Signatures Human
Study: GSE157109
Set type: genes differentially expressed between conditions of a GEO RNA-seq study

Up-regulated or higher (250):
ABCA12, ABCA4, ABCC3, ABCC5, ACKR3, ACSS1, ACSS3, ADARB1, AFAP1L2, AGR2, ALDH4A1, ALDH5A1, ALDH6A1, ALDH7A1, AMBRA1, AMOTL1, ANTXR1, APOBR, AQP3, ARHGAP29, ARID1A, ARMC9, ARRB1, ARSD, ASAP1,
ASTL, ATG2A, ATOSA, ATP2A3, ATP2B1, ATP8A2, ATP8B2, BACE1, BASP1, BCAS1, BCAS3, BCL2L1, BIK, BPTF, BRD3OS, BRPF3, BTG2, C1orf21, C22orf46P, C6orf89, CALCOCO1, CAMK1D, CCDC6, CD24, CDK6,
CDYL, CDYL2, CELF3, CERK, CERS6, CFAP410, CHPF, CHPF2, CLDN1, CLEC3A, CLN3, CLSTN1, CLU, COL5A1, CREB3L4, CSRP1, CTDSP1, CUX1, DCAF4, DCP2, DOCK8, DOK4, DOP1B, DUSP4, EAPP,
EFEMP1, EFHD1, EFR3B, EHF, ENC1, EPPK1, ERBB2, ERBB3, FAM107B, FBXL19, FOXA1, FOXP4, FUT9, GALNT10, GALNT6, GATA3, GBA1, GDPD5, GET4, GLB1, GNG12, GPNMB, GRN, GSK3B, GSTZ1,
GTF2IRD2B, H2AZ2, HCAR1, HMCN1, IFT140, IGSF3, INHBB, INPP5J, IQCE, IRF2BPL, IRX3, ITGB5, ITGB6, ITPRIPL2, JUP, KCNJ8, KCNK12, KRT7, KRT86, LAMB1, LAMB2, LDLRAD4, LIMA1, LIN7A, LITAF,
LRATD1, LRATD2, LRP10, LRRN1, LSM14B, MAGED2, MAP3K7, MAPK4, MAPK8IP2, MARVELD1, MAVS, MCCC2, MCF2L, MCFD2, MCL1, MEF2D, MGAT4A, MGRN1, MTRNR2L12, MXD4, MYO1B, MYPN, NAA30, NACC2, NAPG,
NCKAP5L, NEDD9, NPNT, NRP1, NUDCD1, OBSL1, PATZ1, PBX1, PHF6, PIGT, PIK3R3, PINK1, PKP2, PLEKHA6, PLK2, PPARA, PPFIBP2, PPT1, PRR15, PRRT3, PSCA, PSD4, PTPRJ, PXMP4, PXN,
RAB11FIP1, RAB11FIP4, RAB26, RAP1B, RASA1, RBL2, REEP5, RFX5, RHOU, RNF144B, RNF152, RNF43, RPS6KA5, SAMD11, SCIN, SDC1, SDSL, SELENBP1, SERHL2, SESN3, SHISA2, SLC25A3, SLC43A2, SLC4A8, SLC5A8,
SLC9A1, SLFN5, SLIT2, SMC1A, SMPD1, SNN, SOCS2, SOCS3, SORL1, SOX13, SPIRE2, SQOR, ST6GAL1, STK36, STMN3, SUOX, SYTL2, TACC1, TACSTD2, TBC1D5, TENM3, TFPI, THNSL2, TIMP3, TJP2,
TLE2, TLE3, TMC4, TMEM106C, TMEM150C, TNRC18, TNS3, TOLLIP, TOM1L2, TP53INP1, TRAM2, TRIM44, TRIM8, TSPAN3, TSPYL1, USP22, USP40, VANGL1, VEZT, VPS36, VTCN1, WWC3, YPEL3, ZG16B, ZNF704

Down-regulated or lower (250):
EIF4H, ABCB6, SLC3A2, MRPL17, AURKA, UCHL5, PSAT1, CRKL, PUM3, NXPH3, IGF1R, TCOF1, UQCRFS1, CYP1B1, PAICS, AEN, MTDH, FKBP5, INTS13, MANF, SSR3, TPD52L1, FDXR, TUBB, FDFT1,
SPATS2L, YES1, ZNF511, XPO6, SLC7A11, NEDD1, GOT1, GAS2L3, ELOVL2, NPY1R, SINHCAF, UBQLN1, HYOU1, GREB1, NUP58, CKAP2L, DNAJB11, POLQ, VDAC1, TRAP1, SPTSSA, PFKP, HPRT1, PDHA1, KCNQ5,
ELOVL5, DDIT3, PDIA6, ME1, TMA16, CCNG1, SLC25A24, FBL, RNF4, RABGGTB, SLC6A6, BNIP3, DDX55, DDX18, SLC4A7, AREG, SDF2L1, USP12, UBE2T, JAG2, MSANTD3, TTF2, PGAM1, PLIN5, DAZAP1,
NME1, CEP120, TAF1D, MRPS5, HSPA13, HSPA9, PFDN4, GARS1, PPAN, DDX21, CDC45, CXCL12, EIF2S2, MSMO1, RUMY1, C2orf69, SIAH2, AHCTF1, LARGE2, RAD23A, SORD, PSMD11, DLAT, PRELID3B, TBCA,
CHSY1, LIF, ORC2, HSP90B1, PPP2R2C, GCA, SUSD3, PFDN2, NAMPT, BAG2, NREP, NCS1, FAM216A, SIPA1L2, ARID5A, SLC39A14, NDUFA9, VARS1, GRPEL1, DNAJC2, MIX23, BOLA2B, CEBPG, RFWD3, PNN,
SLC25A36, NAA15, TFF1, L3HYPDH, FABP5, SRSF4, UNC119, SLC7A5, LRRC59, LRP8, AMZ1, CORO1C, VDAC2, MTHFD2, JMJD6, SGO1, PTP4A1, ATP11C, RUMY4, MAN1A1, IARS1, MYBL1, NLN, HSPA1B, TLCD3A,
TUBB6, DNAJB9, TRMU, GRPEL2, SERTAD2, LONP1, YARS1, ISYNA1, CDCA4, HSP90AB1, TVP23B, EIF2A, RAI14, ADCY9, RNF145, TMED2, LDHA, LRRC58, RPE, MAP4K5, PIR, HSPE1, BUD23, YWHAG, PLS3,
SLC7A1, DLC1, NAA50, MYO19, MIMS1, TRPV3, HSPB8, HSPD1, KLF6, DEPDC1, GAB2, SCML2, SEC23A, AMER1, PGR, SGK3, UQCRC2, SREBF1, SETD3, TSR1, TMEM65, RNASEH1, PUS7, FBXO45, CHAC1,
NRIP1, AK2, C1orf226, TCERG1, CYCS, B4GALNT1, SNX5, GALNT18, CDK1, CCND1, AGPAT5, PSMD7, GPSM2, CCNA2, FAM20B, SSR1, POLG, ZNF267, HSPA5, SCD, EGR3, ATAD2, STIP1, ARHGAP11A, SNRPA1,
PTPN11, NEMP1, CDC42EP1, RSRC2, TSKU, PKIB, PSMA1, RDH11, PSMB2, MTCH2, UNKL, XPOT, GNB4, MTHFD1L, HSPA4L, NEIL2, PSMA6, CDCA7L, PRSS23, GPR180, TMEM64, FASTKD4, PFKM, GCLM, HNRNPD
